ketoconazole-4624
Homo sapiens, Harmonizome dataset CMAP Signatures of Differentially Expressed Genes for Small Molecules

Set type: small molecule perturbation
Association: gene-small molecule associations by differential expression of gene following small molecule perturbation
Measurement: gene expression by microarray

Increased expression (100):
ACADS, ADAM11, AGAP2, ALPG, ARHGAP28, BMP2, C1orf116, C2CD2L, C5AR2, CA4, CBL, CCNG2, CD1C, CD58, CDC25C, CDC42BPA, CES3, CHRNA3, CHRNB3, CLCN6, CLMN, CNOT4, CPLANE1, CXCR6, DDX11,
E2F4, EBI3, EFNA3, FBXO41, FLJ11292, FLT3LG, GDAP1, GHRH, GNG4, GNL3LP1, GYG2, H3C7, HHAT, HIC2, HNRNPU, HOXC4, HPSE2, HSF1, IL11, IL6, INSIG1, IRAK3, ITGB1, KCNC1, KIR2DL5A,
KLHL22, KSR1, LARP4B, LCAT, LDLR, LINC00115, LIPG, LOC100287387, LTBP4, LY9, LYPD3, MAP2K7, MAP3K13, ME1, MFAP5, MTMR8, MZF1, NTRK3, OR12D3, OSGIN2, PACRG, PDE4C, PDGFB, PHF20L1, PHF24,
PRUNE2, S100A12, SEMA7A, SENP3, SIDT2, SKIL, SLC7A8, SMAD6, SPATA1, SPPL2B, TACR1, TLE4, TMOD1, TOP3A, TP53I11, TRAC, TSBP1, TSSK2, TTC22, VCAN, VPS16, VPS41, WT1, ZCCHC4, ZFP2

Decreased expression (91):
PLAT, GUCY1B2, ERN2, AGO4, IFT54, ZNF702P, SLC25A28, HOOK1, ADGRG2, IFIT3, NUDT13, TBC1D19, CCT6B, KLF7, SIX1, TSPAN2, CLCN5, GSTA3, ABHD17B, IL32, H2BC10, ST20, YEATS4, H2AC17, USP5,
DAGLA, MBTPS2, FAM110B, SCG5, TMEM268, DDN, PLAG1, TMEM132A, ARHGAP24, ABCG2, CARD8, RNF25, MXD3, CDADC1, OSBP2, CUTC, B3GALT4, TAF15, ALOX12P2, KRT33A, MRPL44, FAAP24, GFOD1, DNMBP, WDR91,
SCGB2A2, DNAJC17, TINAGL1, PRM2, HDAC9, CEMIP2, FAT4, ALOX5AP, PLAC8, FUT1, IRF1, POLH, CCDC88C, NR1H4, YY2, ERMAP, SRGAP2, H3C11, NRTN, COMP, NPM3, IL1RAPL2, SOBP, DGCR5, PRICKLE3,
ACTR8, HSPB6, H3C3, H2AC15, RNF126P1, SLC9A3, ALKBH4, TMEM242, CATSPERZ, ZNF442, SETD6, OLFM4, LRRC61, SH3TC2, WDR76, SAYSD1
